# CPC006 HA1E 24H-pnu 74654-80.0

Organism: Homo sapiens
Source: Enrichr library LINCS L1000 Chem Pert
Set type: genes differentially expressed after treatment with a drug or compound
Resource: https://clue.io/

Up-regulated or higher (81):
- FKBP1A (FKBP prolyl isomerase 1A)
- SNCA (synuclein alpha)
- APEH (acylaminoacyl-peptide hydrolase)
- ABCA4 (ATP binding cassette subfamily A member 4)
- NUBP2 (NUBP iron-sulfur cluster assembly factor 2, cytosolic)
- DLEC1 (DLEC1 cilia and flagella associated protein)
- GRID2 (glutamate ionotropic receptor delta type subunit 2)
- GABRP (gamma-aminobutyric acid type A receptor subunit pi)
- ENDOU (endonuclease, poly(U) specific)
- CA4 (carbonic anhydrase 4)
- OSBPL7 (oxysterol binding protein like 7)
- APOC1 (apolipoprotein C1)
- NPDC1 (neural proliferation, differentiation and control 1)
- CAPG (capping actin protein, gelsolin like)
- IFT122 (intraflagellar transport 122)
- DNMT1 (DNA methyltransferase 1)
- ALG12 (ALG12 alpha-1,6-mannosyltransferase)
- UBR7 (ubiquitin protein ligase E3 component n-recognin 7)
- ASCL1 (achaete-scute family bHLH transcription factor 1)
- MPZL1 (myelin protein zero like 1)
- NRTN (neurturin)
- ATP1B1 (ATPase Na+/K+ transporting subunit beta 1)
- HDAC6 (histone deacetylase 6)
- PLCE1 (phospholipase C epsilon 1)
- GOSR1 (golgi SNAP receptor complex member 1)
- PRPF18 (pre-mRNA processing factor 18)
- ARHGAP19 (Rho GTPase activating protein 19)
- ARHGAP22 (Rho GTPase activating protein 22)
- MLEC (malectin)
- BAX (BCL2 associated X, apoptosis regulator)
- TBC1D1 (TBC1 domain family member 1)
- GPATCH1 (G-patch domain containing 1)
- ATP6V0E1 (ATPase H+ transporting V0 subunit e1)
- PSMB8 (proteasome 20S subunit beta 8)
- PGAM1 (phosphoglycerate mutase 1)
- INO80B (INO80 complex subunit B)
- OTOF (otoferlin)
- HSPH1 (heat shock protein family H (Hsp110) member 1)
- APOE (apolipoprotein E)
- APOO (apolipoprotein O)
- ALOX5AP (arachidonate 5-lipoxygenase activating protein)
- CASC3 (CASC3 exon junction complex subunit)
- ADH5 (alcohol dehydrogenase 5 (class III), chi polypeptide)
- PLS1 (plastin 1)
- CCDC144A (coiled-coil domain containing 144A)
- PLXNB2 (plexin B2)
- BAG3 (BAG cochaperone 3)
- TLL2 (tolloid like 2)
- CDX1 (caudal type homeobox 1)
- ITGA2B (integrin subunit alpha 2b)
- ZXDC (ZXD family zinc finger C)
- NREP (neuronal regeneration related protein)
- ZXDB (zinc finger X-linked duplicated B)
- KRT4 (keratin 4)
- ASRGL1 (asparaginase and isoaspartyl peptidase 1)
- CPD (carboxypeptidase D)
- AKR1B1 (aldo-keto reductase family 1 member B)
- TCP11L1 (t-complex 11 like 1)
- COL4A1 (collagen type IV alpha 1 chain)
- NPAT (nuclear protein, coactivator of histone transcription)
- NEU2 (neuraminidase 2)
- ALDH3A1 (aldehyde dehydrogenase 3 family member A1)
- LRFN4 (leucine rich repeat and fibronectin type III domain containing 4)
- DCAF11 (DDB1 and CUL4 associated factor 11)
- ATXN7L1 (ataxin 7 like 1)
- IGHM (immunoglobulin heavy constant mu)
- MLNR (motilin receptor)
- WASHC3 (WASH complex subunit 3)
- FERMT2 (FERM domain containing kindlin 2)
- KCNJ3 (potassium inwardly rectifying channel subfamily J member 3)
- TANK (TRAF family member associated NFKB activator)
- UGT8 (UDP glycosyltransferase 8)
- PTMA (prothymosin alpha)
- CDH3 (cadherin 3)
- CTF1 (cardiotrophin 1)
- HNRNPAB (heterogeneous nuclear ribonucleoprotein A/B)
- MBNL1 (muscleblind like splicing regulator 1)
- MDN1 (midasin AAA ATPase 1)
- PAX4 (paired box 4)
- NKAPD1 (NKAP domain containing 1)
- ASMTL (acetylserotonin O-methyltransferase like)

Down-regulated or lower (110):
AKT1 C14orf93 CRK COPS8 GPLD1 CBFA2T2 CNTLN NPR2 DSG2 NOTCH1 WSB2 ACADL EGFR CDK2 CALM1 ACOX1 STAT5B CPS1 WNT7A PIK3C2B GTPBP4 PRCP MUC1 GNA11 GM2A
CA12 DENR NUS1P3 EHMT1 ABCE1 DPT DCC ARID5B PDE4DIP CNOT3 TP53BP1 CALCB PHC1 CAMLG IGF2R DAXX NCK2 ALDH3B1 HAX1 SPDL1 NAXD POP4 SOX11 XBP1 PRKAR1B
ACO2 CCDC59 HNRNPH2 ESRRA BCAP29 ASB1 COPZ2 PPIA CAMSAP1 CCL5 EID1 CNOT8 TIPARP PSMD9 C11orf71 KDSR C22orf31 TMED10 TMEM109 CACNA1I LYRM1 SNX6 GMNN MYL9 RECK
KCTD5 ARID3B AGPAT4 KLK13 RPL39L CPSF7 GULP1 ASPH WASF3 COQ8A C6orf62 DDX3X DDX23 CDKN2D CCDC92 CETN2 ST3GAL5 HLA-DQB1 AKTIP MCUR1 CCNC NALF2 CCL18 ADI1 ETHE1
LSR ARHGAP28 FXR1 ATP6V0E2 MAPKAPK2 ITGB5 DNPH1 DNAJC9 EGOT IFI44L
